Organism: Homo sapiens
Source: Enrichr library Drug Perturbations from GEO 2014
Set type: genes differentially expressed after treatment with a drug or compound
Resource: http://www.ncbi.nlm.nih.gov/geo/

Up-regulated or higher (197):
TMEM167B, SESN2, SARS1, STC2, ZNF436, SLFN5, FAS, GPT2, TNFAIP3, MAFF, ZNF367, ASNS, AP3M2, RND3, USP53, TNFRSF9, BRCA2, AIRIM, ALG12, ESCO2, MEF2D, ZNF233, BLM, E2F7, RFC3,
PCK2, TRIB3, PDRG1, DTL, ZFP36L2, KLF4, DDIAS, CHAC1, RASSF1, PRIM1, MYC, FOXO3B, CXCL3, RELB, SNHG12, C18orf54, SNHG15, BIRC3, NEDD1, TRAF3IP3, C19orf48P, HSPA14, C5orf22, GTPBP2, FANCI,
CXCL8, ATF3, MBD4, NGF, THADA, PARP16, PPP1R15A, ZNF45, TSR3, GINS3, NEMP1, FOSL1, TMEM268, UPF3B, LOC388796, KAT7, NFXL1, CENPQ, TTLL5, GADD45B, SERTAD2, CDC7, ZNF826P, DUSP1, SNHG32,
FOSL2, SOD2, H2-M10.4, HAUS6, PDP1, PSAT1, HBEGF, GADD45A, CDKN2AIP, POLA2, CIRBP, EDN1, MASTL, LOC100506392, EIF5, GEM, GRPEL2, ZBTB35, CEBPG, RRM2, VWA1, LOC100287081, KLF10, CAMTA2, EXO1,
CLSPN, RAD54L, ZNF697, RPA2, TUBE1, ZNF700, ZNF696, RHOB, BHLHE41, RPL22L1, PMAIP1, CEP152, ORC6, PRKAG2-AS1, POLD3, VEGFA, PHIP, MARVELD2, RTF2, JAG1, GPR150, LOC401317, SNAI2, GDF15, NFIL3,
GINS4, CDC6, ZNF34, TAF1A, PSMC3IP, FAM76B, AUNIP, KMT5A, WDR26, NFKBIE, INHBA, CDADC1, IRAK2, RPS6KA5, JUN, LOC389831, GAS5, ZNF684, ZNF473, IFRD1, ZNF649, ZNF227, ATAD2, SLC25A25, TIFA,
DSCC1, TBC1D31, EPB41L4A-AS1, PTX3, CCNE2, E2F8, RBM48, BRF2, RNF41, RCAN1, FANCB, TXNIP, CTH, ZNF280C, MND1, SNHG8, ORC1, ZNF136, ZC3H8, MCM10, ADPRM, IRF1, RRM1, CHST15, STRA6,
PPCDC, SWAP70, LIAS, ZBTB21, CTDSPL2, DDIT3, SAT1, PKMYT1, TSC22D3, DSN1, KLF6, RNF146, SNHG1, PHLDA1, MYBL1, TXNL4B, SYNE1, MTFR2, PRKD2, CXCL2, RAD54B, NSUN4

Down-regulated or lower (278):
PRKCA, FAM228B, TEX41, ANKRD10, EPR1, ZCCHC2, APCDD1L-DT, MAML3, IMMP2L, LOC100288985, KRT7, ALG14, GIMAP4, LNP1, FGGY, LRP12, TMEFF2, NEAT1, RSRP1, SCD, COLEC12, EXT1, NRXN3, CCDC190, MPP7,
DLEU2, DLG1, CSNK2A1, AKT3, AKNAD1, LOC440434, LOC728606, PKIB, CHN2, CUX1, DIAPH2-AS1, HYPK, TTC7B, LOC100510047, CSGALNACT1, LEPROT, CEP112, VPS13B, SPTLC3, LOC100506082, CSRNP1, LEPR, ACAP2, LOC148413, TENM3,
FRMPD4, SLC39A11, CPA3, PGLS, MTCL2, ROR1, PTTG3P, LOC100510649, H4C4, ILF3-DT, ZNF207, PARD6B, PDE8B, PTPRC, RBIS, EIF4E, VSTM2A, PTPRM, FHOD3, CRIM1, DAPP1, ITPRIPL2, TIPE1, RSPO2, CEP68,
COA1, DPP7, HECTD1, PLCB1, CTIF, HSD17B6, HECTD2, GNAQ, RPL27A, C2orf76, PIAS1, ZNF674-AS1, DPH6, LOC100506966, BNC2, EFNA5, SETBP1, ARHGAP35, LOC642852, DMD, MBNL1-AS1, CCDC102B, CDCA3, CHST11, RPL37A,
VCAN, NBEA, STAG1, SCFD2, NALF1, LOC100996816, MSI2, TTC28, MBTD1, FAM13C, INHBC, FNIP1, MIR210HG, DPYD, RABGAP1L, GSPT1, TNFSF10, ARID1B, CBFA2T2, NUDT16, WWOX, ZRANB3, ARB2A, FZD2, MAGI1,
6430571L13RIK, CCNA1, VPS41, EFEMP1, EIF5B, GPHN, G2E3, LOC729275, SDCBP2-AS1, CIMIP2A, GMDS, TOX, KLHL4, TMED5, LOC728705, LOC100996537, AURKA, DEPDC1, SELENOP, NF1, TSPAN8, LOC729970, ZNF789, MALAT1, FXR1,
DIAPH2, LOC283435, ZNF804A, RAC1, MROH2A, LOC100132891, HNRNPA3, PCDH9, SH3BP2, SLC39A10, SLIT2, PSPH, KIF14, TMEM161B-DT, MAP4, LOC100506828, PPP1R9A, BCKDHB, DCLK1, KIF20A, EIF3F, TSPAN31, ELL3, BIVM, KIF15,
GPR39, FST, AHNAK, ATXN1, RPLP2, ITFG1, LOC728340, QKI, DHRS2, EID2B, SCAF4, EGLN3, EIF4A1, PPP6R2, SYT1, RNF145, NBPF10, ELOVL6, FAT4, MIR21, ANKRD37, FAM13A, CARD16, TLE4, ZFHX4-AS1,
THRB, SMYD3, PLK1, UBE2I, PTPRG, TCF4, KCNMA1, PLCB4, HNRNPA2B1, COX5B, CFTR, IGFBP5, TARDBP, MT-ND6, EMC7, ZFP367, TNRC6B, CLEC2B, ERN1, RPS10, CHML, KDM4B, RUFY2, SPHAR, ATG10,
FAT3, C6, HOTAIRM1, MAN1C1, AGAP1, ATP6V0E1, LOC100507303, TMCO6, ANXA2, MYL12B, GTPBP8, SNHG3, GUK1, XXYLT1, GPR19, SLC35F3, H2AC11, FOLR1, TUG1, TBC1D8, LOC100134445, GTSE1, TYRP1, PBLD, SLC16A7,
B9D1, ASPM, NANOS1, S100A10, ITGB1BP1, CCBE1, LOC100287628, GABPB1-IT1, MRPS15, FLRT3, RBMS3, STX8, TENM2, COX7B2, ITGB5, HCG_1749005, SUGCT, 4833423E24RIK, PLXDC2, SCN9A, FAM76B, GUCY1A2, CCNB1, CTTNBP2, XRCC4,
LPP, SEMA5A, PMS2P5

Set: carboplatin homo sapiens gpl570 gse13525 chdir
Study: GSE13525
